Set: Rhapontin
Species: Homo sapiens
Database: Enrichr library LINCS L1000 Chem Pert Consensus Sigs
Set type: genes differentially expressed after treatment with a drug or compound
Resource: https://maayanlab.cloud/sigcom-lincs/#/Download

Up-regulated or higher (244):
A2M, ABCA8, ABLIM1, ACP5, ACTA2, ACTG2, ADIPOQ, ADIRF, AGTR1, ALDH3A1, ALDH9A1, ALOX15B, AMIGO2, ANXA1, ANXA3, AOC3, APOD, ARG2, ARHGEF40, ARL6IP1, ATG3, ATP5PD, ATP6V1D, AVPI1, BCL2A1,
BIK, BIRC2, BIRC3, BPHL, CACYBP, CALD1, CANT1, CBR3, CCKBR, CCL17, CCNE2, CD1C, CD320, CD36, CD40, CD58, CD9, CDCA3, CDKN2C, CENPU, CFD, CHP1, CLDN1, CMAS, CMPK1,
CNIH1, CNN1, CNN3, COL10A1, COL17A1, COL3A1, COL5A2, COPS5, COPS7A, CRK, CST1, CSTA, CTNNB1, CTSS, CXCL14, CXCL5, CYP39A1, DEGS1, DKK3, DNAJB1, DPYSL3, DUOX2, E2F2, EAPP, ECM1,
EGR2, EHF, EIF5, EIF5A, ELOVL2, EMP1, ENOPH1, EPHB3, ERAP2, ERGIC2, FABP4, FABP5, FAIM2, FCER1A, FDXR, FILIP1L, FOXF1, FPR3, G3BP1, GABRP, GAREM1, GCLM, GDF15, GJA1, GMDS,
GPNMB, GPX2, GREM1, GSN, GTF2H5, HBB, HMG20B, HOPX, HOXC6, HPGD, HS3ST1, HSD11B1, HSPH1, ICA1, IFI6, IFNGR1, IPO13, IRF6, IRS2, ITGA6, ITM2A, JPT1, KCNN2, KCNN4, KIF14,
KMT5A, KRT81, KYAT3, LEF1, LGALS4, LGR5, LPAR1, LSM2, LSM5, LUM, LXN, LYRM4, LYZ, MANSC1, MAPK1IP1L, MCAM, MECOM, MEOX1, MEOX2, MFSD12, MMD, MMP12, MMP7, MREG, MRPL13,
MRPL58, MRPS7, MS4A1, MSMB, MSX1, MT1M, MT1X, MYL9, MYO1B, NCK1, NDRG4, NEDD9, NFATC3, NMB, NMU, NPL, NTRK2, NUP43, NUP85, OLFM4, PALLD, PCDH9, PCNA, PDK4, PEA15,
PHLDA1, PLA2G7, PLAT, PLAU, PLEK2, PLP1, POLR2I, PRSS3, PTS, QPCT, REG3A, REL, RFC3, RGS10, RGS13, RNASE1, RNF43, RTCA, S100A8, S100B, SELL, SERPINB5, SFRP1, SFRP4, SH3BGRL,
SLC12A2, SLCO1B3, SLIRP, SMS, SNRPE, SNRPG, SORD, SPARC, SPINK1, SPRR3, SRC, SRGN, SRPX, SRPX2, STEAP1, STK17A, STXBP6, SYNGR2, SYNM, SYT1, TBPL1, TBX3, TCEAL9, TCIM, TCN1,
TESC, TFCP2, TFF3, TGFBI, THYN1, TIGAR, TLR4, TM4SF1, TMEM106C, TMEM204, TOM1L1, TP63, TRIM16, TRIM2, TSPAN8, TUBB2A, TWIST1, WTAP, ZDHHC11

Down-regulated or lower (246):
ACKR3 ACO2 ACTA1 ACTC1 ADA2 ADAM10 ADCY2 ADCY9 ADGRA3 ADGRG6 AGAP1 AGT AHCYL2 AK1 AK4 AKAP8L AKAP9 AKR1C1 AKR1C2 AKR1C3 ALDH18A1 AMOTL2 ANK3 ANO3 AP1M2
APBB2 APOB ARHGEF28 ARPP19 ARPP21 ASAP2 ASAP3 ASS1 ATP2B1 BAZ2A BHMT2 BIN1 BMP2 BNC2 CA12 CACNA2D2 CAP2 CAPN2 CCL4 CCN2 CD69 CDA CDK5RAP3 CFB CHAC1
CHPT1 CHST1 CHST15 CKAP4 CKM CLDN10 CLIC3 CLU COBL CP CREB1 CREB3L2 CX3CR1 DAPK1 DDIT4 DHRS2 DNAJB9 DST EIF4G3 EML1 EMP3 ENPP1 ERBB2 FAM3C FBXL12
FCGBP FGB FGFR4 FGG FKBP11 FNDC3B GALNT14 GAS6 GHITM GLG1 GNA11 GPR88 GPX3 GRB10 GRK5 GRWD1 GYS1 HERPUD1 HIGD2A HLA-C HLA-F HLA-G HP HSPA13 HUWE1
IFITM1 IFITM2 IMPA2 INSR ITPRID2 JAK1 KAZN KBTBD11 KLF2 KLF9 KLHL41 KRAS KRT19 LAPTM4B LGALS2 LPIN1 LSS LUC7L3 MACF1 MAGEA3 MAMLD1 MAN2A1 MARCKS MB MCTP1
METRN MID1IP1 MN1 MRPS2 MSRB1 MST1 MVP MYL1 MYL6B MYO5C MYRF MZB1 NBPF10 NDRG1 NELL2 NPC1 NT5DC2 NUCB1 OBSL1 ODC1 OGT ORM1 PAEP PAK1 PBX3
PDE4A PDGFC PDZD2 PDZK1 PEG3 PFKM PFN2 PGAM1 PGGHG PKM PLAAT4 PLCG2 PLK2 PLOD2 PLXNA3 PNMA2 PODXL PPP2R3A PPP3CB PROM1 PTTG1IP PXDN QPRT RAB8A RABAC1
RAP2C RBP4 RCN1 REC8 REEP1 RHOBTB3 RPS4Y1 RRBP1 RTN2 RXRA S100A10 SCGB2A1 SEC16A SEC24A SEL1L3 SELENBP1 SERPINA1 SERPINB2 SERPING1 SHROOM2 SHTN1 SIRT3 SIX2 SLC25A24 SLC25A6
SLC26A3 SLC2A5 SLC38A1 SLC3A1 SLC4A4 SMARCD3 SOSTDC1 SOX11 SPAG7 SPATS2L SPEN SPON1 ST6GAL1 STAB1 STC1 STC2 STK26 SULT1A1 SULT1A2 SUMO3 TARDBP TBC1D1 TBL1X TCFL5 TCTA
TMSB15A TNFRSF10B TNNC1 TNNT1 TNS3 TPD52L1 TTN TYMP UBL3 UCP2 UGT2A3 UGT2B28 VAMP8 VCAM1 VEGFA VLDLR VPS28 WSB1 WWC3 YME1L1 ZG16
